# GSE202434,GSE202438 3 V 0 TALAZOPARIB HUMAN

Organism: Homo sapiens
Source: Enrichr library RummaGEO DrugPerturbations 2025
Set type: genes differentially expressed after treatment with a drug or compound
Resource: https://rummageo.com/

Up-regulated or higher (1200):
PTHLH, PSTPIP2, CDIPT, NATD1, EXD2, PRKRA, VPS51, ABRACL, ALDH16A1, GTF3C4, RAB43, ATP10D, MAN2B1, TAB1, ALCAM, KIFC1, IL17RA, HSP90B1, IP6K1, FOXO3, VIPAS39, SEPTIN8, TSPAN2, SHANK2, SSH2,
ZFAT, SLC23A1, CREG1, HOXD10, NKX6-1, LCE3D, THSD7B, FLT3LG, RNPEP, TOP1MT, NFKB1, ERP29, CHRAC1, UBALD2, LOC102724428, RPS15, HYOU1, CASP4, CHAF1B, ATP5F1C, GAA, COPA, SEC61A1, IL36RN, POLDIP3,
ESRP1, GBP2, NOTCH3, RELA, RPN2, CCNK, CAPRIN1, HLA-B, MAP3K4, RPAP1, FOXA1, FEZF1, FAM181B, AGPAT3, MARVELD1, TBX20, COL6A1, PJA1, SCEL, RNASEH2A, ZNF132, ZMYND8, SLITRK6, PRPF6, SIK2,
MLH1, PPARD, ANO10, LGALS3BP, FDXR, ZNF319, SERTAD2, BAG6, PTPRK, EXT1, NDRG2, VASH2, LUZP1, R3HDM4, ETNK2, RFX2, SON, SMARCC1, P4HB, ARAP3, PYGL, ZNF274, PPP3CA, SMARCA2, SMARCD2,
RETSAT, KDM1A, RAPGEF5, LTBP4, ZFP36L2, STAU1, ZBTB45, MEAK7, RAB15, CROCC, TAGLN2, ARL4D, CNN2, CRYBG2, HNRNPA3, CBLN1, RNF26, DLST, ZC3H4, GSDMD, TMEM184B, KDELR1, HNRNPA0, RUNX1, HADHA,
STT3B, KIF1B, CDKN3, FBXO32, TAF2, MAPK1IP1L, ADCK5, TMEM43, TXNIP, HLA-F, REEP4, HIF1A, ERI1, PATZ1, TBC1D10A, TMPRSS11E, PCBP1, PRDX2, KIAA0930, ERP44, MPZL1, ZDHHC5, GUSB, MRPL13, PPP2R2A,
EIF2AK2, MED25, FTO, CBX2, KANK3, DHX36, BNC1, KRT78, NUP214, PXDN, CCNY, LRRC45, SPOCK1, EMP1, BMP1, MAP2K7, CD99, RAP2B, ALG12, TMC6, USP42, RBM47, RTF1, FTH1, NR1H2,
SEPTIN9, MSN, TMEM45A, NAGLU, NAGA, ERGIC3, EFNB2, CNNM4, TUBGCP3, SURF4, INAFM2, BTN3A2, USP32, ARAP1, RNASE12, SELENON, BTBD6, CTAG1A, SCAF4, GCLC, EML2, TBCD, DGCR2, FAM111A, NLGN4X,
HOOK3, ATAD2, SETBP1, TSPAN14, MPP2, ST13, EPN3, PFKL, WDR70, MYO1B, PLAAT3, NOTCH2NLB, TOB2, MAGEA4, CPNE1, LPXN, VPS37C, DICER1, NLRP2B, GMEB2, CD86, KLF10, MTAP, NELFB, TMEM98,
GOLGA2, DHX57, GPAA1, GPRC5B, ARHGAP39, TRIM26, VPS72, SLC12A2, DNAJC5, ARAP2, FABP4, LAMP1, ZSCAN22, RAB38, SSBP3, WDR83OS, TSPAN9, MANF, MYH10, NRM, GNG4, RASSF3, WASF2, RCOR1, MAD1L1,
DNAJA2, IVL, SEPHS1, SACK1F, UHRF1, AKNA, WRN, MIS18BP1, ZFPM1, WBP11, SUN2, COASY, PTGFR, GAS6, CASZ1, ITPKB, MTPAP, MCC, CDYL, TRPV4, RXRA, MB21D2, RPUSD3, POU2F1, RHOV,
TK1, ZC3H3, ACP2, GDI2, GTF3C5, OSBPL3, HOOK2, WIZ, NLGN2, CHTF18, ABHD5, TCIM, DPPA2, OAS3, MSX2, HACL2, CORO2A, PLCB3, SELENOW, MKRN2, NLRP7, TM9SF1, PABPC4L, PEX5, UBE2L3,
DSG2, ARHGEF16, SPC24, IMPA2, AHR, CDH18, TSC22D2, ARHGAP23, TFAP2C, MON1B, CNTNAP3B, PNPO, RNASEL, TNFRSF21, CREBBP, TJP2, FRMD4A, PEX26, TSPYL5, TFEB, EGLN3, RPRD2, NOP9, SLC1A4, NOP53,
ZMIZ1, UNK, MED4, GRN, MMAB, DLL1, HRNR, ANKRD17, CCDC47, CEP112, ATRAID, FTL, SLC37A2, GLE1, SOWAHB, PYGO2, GRTP1, RAI14, DYNLL2, SORBS3, DDX20, GPR137B, TAF4, CCAR2, MED30,
IKBKB, SYNGR1, ATP1A4, PCNX3, LASP1, B4GALNT3, PHLDB2, AP1M2, SETD1A, IFT70A, UBE4B, SLC7A11, TPP2, SIRT6, TEX2, USP6NL, CCNA2, NUP153, EHMT2, SOS1, MN1, MGST2, EXT2, CLEC11A, MOSPD3,
FBLN1, PTGES, MYO1D, SLC2A1, SPART, AKR1B1, E2F8, PLEKHF1, ADM2, ZNF219, SLC39A7, RNF187, UBE2D3, SDHA, PRXL2B, SELENOI, ZNF687, TCF19, PRPS2, LRRC8E, APH1A, OVOL2, KATNB1, MLF2, TENT5A,
PACSIN3, TALDO1, IL17RC, ROCK2, PPP1R14C, DIP2C, KRT16, SCAMP4, SLC1A6, ANKS1A, PPDPF, ING1, SNX33, CDH15, RPL3, AAR2, SLCO3A1, LMNA, MARCHF6, VSIR, SPTY2D1, EIF2AK4, IARS1, MANSC1, RBM23,
OBSL1, INTS4, ZFP57, TMEM54, TBC1D1, TUBB2A, TXNRD2, DAGLB, CLTC, CDH24, BICD2, ELOVL6, CALR, DEDD, STK24, SOX4, QDPR, SUGCT, PAQR7, BRD3, FKBP7, FLII, ICMT, RAB40C, PORCN,
TCF7L1, EGR1, TECR, CTC1, CIC, CARMIL1, KCTD11, CNOT12, HLA-E, CLNS1A, MAN1B1, GPNMB, ARHGAP35, SEPTIN3, IQSEC1, ELF3, SH3D19, TMEM40, RHOB, LARP4B, RPS6KA2, IKBKE, BTBD2, CERS3, GLG1,
PDCD6IP, PPP2R1A, ACOT11, NDRG4, CTCF, NRSN1, EAF1, COQ8A, THADA, RNF10, DPEP2, CDCA7L, H1-2, TSNARE1, HSD17B3, COMMD7, PDGFA, PANK4, OTUD7B, GPR19, FOCAD, NUTF2, TMEM200B, CHAMP1, BHLHE40,
S100A11, RPS9, TEAD3, FUT3, PRR12, DIPK1A, TMEM125, FOXJ2, FN3K, TNK1, FAM171A1, BTBD9, GJA1, DDR1, DHRS3, UNG, GPR108, NDRG1, MYORG, DMRTA2, SMG6, MLLT1, ASF1B, BLVRB, SNU13,
ZNF503, AARS1, C1QL1, PARD6G, LGMN, GJB6, MAGT1, HMGN2, SPCS2, RPS6, DHX8, ANXA3, OST4, PLSCR3, ZFP36L1, EMID1, TNFRSF1A, MED16, DSC3, THBD, TIMP2, BAHD1, STAP2, APMAP, CISH,
CAVIN3, YIPF2, NUCB1, CRLF1, ATP2A2, DLC1, MST1R, HBE1, ZNF574, DENND3, MAPK13, SLC35F6, WNT4, ARRDC1, RTN4RL1, GYS1, LLGL1, BAIAP2, NHERF1, ALDH9A1, PIGM, ANKRD65, PDIA3, OGFR, MCL1,
XAB2, KLC1, GGCX, PPP1R26, UGT8, PPP1R13L, VPS4B, GTF2F1, UNC13D, RPL28, SALL4, RBM12, GTF3C2, ARF1, WNT7B, JOSD1, PTER, RPS13, PTK2B, DENND2B, ZNF282, MCM3, IFI44, TTYH3, NAA60,
C6orf132, CAMSAP2, PRKD3, RNPEPL1, MGAT5, SMC4, ZNF324, ADIRF, ESRP2, SPINT1, AIF1L, CCDC8, ERBB2, MEGF6, PNKP, PIGT, EXTL3, RCN3, MACC1, DDX52, PLPBP, RARG, APOBEC3C, N4BP1, MZT2B,
MDFIC, LTBR, GDA, TPRA1, ADGRG1, RABAC1, LSR, DYRK2, ELF5, BLCAP, LRRC8D, LFNG, PABPC1, ANKRD33B, RNF168, DYNC2I2, RAB11FIP1, NSD3, DTD1, REL, CYP2S1, RHOBTB2, ANKFY1, TMEM127, IL4R,
TRAPPC9, MEF2D, SLC16A14, GLTP, HNRNPUL2, C19orf12, NUP160, FRMD6, PRKCA, MCM3AP, GSK3B, CLSTN1, DERA, NDE1, BRD4, ZDHHC9, NIBAN1, SH2D3A, MEIS2, ZNF213, ACVR2B, PALM, DVL2, SNX17, TIPE1,
LMNB2, CFAP20, BAG4, PDPN, P2RY2, MAP7, EHD2, ZNF358, HPSE, DCTN1, CHMP2A, EIF3H, TRIM25, SLC12A6, DENND11, INHBA, FAM53B, VWA8, CORIN, FZR1, ADAMTS16, TP73, BCL7A, SPOUT1, TAPBP,
CDCP1, ABCA2, BLTP3A, ZFP64, HNRNPM, CYB561, MTARC2, ANXA1, DTL, FUCA2, HOOK1, PIK3R2, FAM120A, INHBB, TRIM56, FANCD2, TTC7A, ZNF185, MAML1, DHRS7, PARP1, PALM2AKAP2, HGSNAT, DAAM1, SLC25A23,
PSD4, TRAF7, SYTL1, TET3, LMTK2, ATP1B3, PINK1, KRT7, USP5, MXRA7, ADAR, VAT1, THRB, FAM234A, GRIN2D, SLC20A2, LY6E, KIF13A, WDTC1, NONO, RIPK4, MT1X, NCAPD2, HNRNPUL1, PIK3CG,
PRKD2, BRIP1, INCENP, NUP155, HEBP1, CDK6, PIEZO1, MSH6, METTL18, TCTN2, CBX8, RAP1GAP2, XAGE1A, CDK2AP2, KRT3, GTF3C1, KDF1, RASA4B, GPD1L, THBS1, SLC1A5, TRIM44, WARS2, TBC1D4, PLEKHA5,
MICALL1, DPRX, BCAT2, KLF13, MNT, PPP2R3A, COBLL1, MLLT6, PLCXD2, TMEM107, ZNF367, PLEKHG5, FAM111B, PALLD, CTPS2, B4GALT1, CTSH, MCM5, PAN3, GFOD1, AKIRIN2, ZBTB12, REEP6, ARAF, SERINC5,
SLITRK4, UBR5, PAG1, INPP4B, JARID2, OGFOD3, ALDH3A2, ILF3, SPRYD3, GALNT2, CMIP, ZNF470-DT, LRCH1, GREB1L, IGFBP7, EEF2K, HSPA5, CAB39, WWP2, RAD23A, ERLIN2, MYCL, PFKFB3, PACS1, XBP1,
SRP68, NAXD, AARSD1, MAB21L1, SH3BP1, WLS, PCYOX1, ABL1, HOXA6, TUSC3, DGKA, SLC27A1, FBXO11, DIAPH3, PRKCD, RPL5, RFX1, RBBP8NL, COL1A1, CHMP4B, AP2M1, JAG2, ANXA11, FKBP8, SACK1D,
NAA11, ARHGAP1, PCID2, KIAA1217, FBXW9, RNF24, EMC10, PRKAA1, LIMCH1, TASOR2, CUL4A, CLN8, SORD, GRK2, IGSF3, TKT, CRKL, DMTN, PRX, ARHGAP8, RNF44, TARS2, NOA1, TLE2, PLEKHA7,
SLC27A3, KREMEN1, CRNKL1, PRDX5, ADNP, CC2D1A, COXFA4, CTNNB1, NCAPG, MID1IP1, TAF6, PHEX, SPRR3, SF3B3, APLP2, RPSA, TMEM102, SLC19A1, TMPRSS15, MTMR4, ELL, FLRT2, CABLES2, DNMT3B, KDM2B,
ADAM15, PNPLA4, CDK9, DERL1, ELFN2, CWC22, DSE, ZNF385A, ZNF446, ATP1B2, RIPOR1, NPPC, CMTR1, EFNA5, MGST1, AMIGO2, ENTPD2, SLC37A1, CELSR1, IL18, SND1, HADHB, LHX5, FGD1, COPE,
SRRM3, MOGS, SMARCA5, COL5A1, GSTP1, NHSL3, PNPLA6, NFIX, LONP2, ILRUN, HIC2, CBR1, IER2, RGS9BP, TUBB, ACTMAP, TIAM1, BABAM2, UNC5B, ACADVL, TGFA, RTL10, KHDRBS1, CHST14, SYTL3,
FGFR3, OAS1, TAX1BP3, PITPNM1, HOXC12, ZNF395, MLLT11, GPATCH8, MBOAT1, SUPT16H, HDAC5, SUMO2, FBXO46, PLA2G15, ANO1, SH3TC2, DARS2, RPL13A, EPHB3, CALM1, S100A7, CXCL16, SFRP1, LIMS2, KLF5,
UNC93B1, HS3ST3A1, BRD1, REPS1, AP2A1, COMT, USP22, DAPK3, NCKAP5L, RIN2, ATN1, CCDC3, TLR2, STAT1, ATF7IP, MPP3, UBQLN2, KEAP1, PLEKHG3, THOC6, PDE4DIP, ARHGEF18, RAB27B, HCAR3, AGO2,
GORASP2, RAD51, PRMT2IP, SLC7A1, CPOX, CDC42BPB, FOXP1, ICOSLG, MTURN, ZBED4, SLC38A10, RCC2, FARS2, GID8, ARFGAP2, PSME4, ARHGEF10L, PROSER1, SPPL3, SH3PXD2A, CCNI, PTPRF, POLR1D, IGSF8, HROB,
CPSF1, NUP93, MSRB1, PRKCZ, BZW2, DHPS, VANGL1, PXDC1, KLHDC3, PCK2, YWHAZ, LRP10, NCAPH, NOTCH1, SH3BP5, BCAM, FOXO1, GTPBP1, ITPKC, POLA1, RNF19B, TLE1, GNA15, H2AC6, TSC22D1,
TRIP6, CLDN5, HTR2C, HLA-C, H2AC19, TRIM14, NKIRAS2, GJB2, GNAS, HTRA2, DAPP1, CALM3, SMOX, EXOC3, FTSJ1, GPD2, TPD52L1, S1PR5, MCM7, DHX38, RFT1, HS6ST1, CACTIN, STXBP2, AURKB,
CD82, KLK9, TBC1D2, CYB5R3, SLC44A2, ERICH1, ABCF3, PTGFRN, ZNF362, RNF185, TRAPPC1, BRD7, UPK1B, PEX14, MTA1, PURB, ACOX1, RTL6, LNX1, HEATR1, ANKRD50, ECSIT, SUFU, TRIM16, BCL11A,
FBLIM1, KDSR, GAPVD1, RPRD1B, TMEM214, RBSN, JUN, FOSL2, WIPI2, DCAF7, KDM2A, LYRM4, MIB2, SHKBP1, WNT10A, DYM, DROSHA, TSKU, PDHX, VAV2, RAB11FIP5, GOLPH3L, FNTA, TSPO, CDC42BPG,
JAG1, OXCT1, ZNF280A, STT3A, TMEM8B, NRBP1, JAGN1, ALDH2, NUP62, RXRB, SEMA4D, FOXK1, MYO5B, PLCD3, KLF3, HDGFL2, APP, ANAPC1, PRPF38B, CUX1, ANKRD18B, UBALD1, GBA1, TYW2, MAP1S,
RPS6KA1, FZD2, CDIN1, EFNB1, MPV17, TLL1, PARD3, COL6A2, DNAH8, MCM4, USF2, DSCC1, EEF1A2, GPN1, ZNF584, G6PC3, MMP13, BIRC5, PARP2, MARCO, PTPRG, RPS28, PEMT, PGAP4, EIF2AK1,
ABHD17C, OR8G5, JOSD2, HELZ, RFWD3, CT83, SLC27A2, ID1, GATAD2B, FYCO1, PRKAB2, OXA1L, FBXO41, SYVN1, AQP3, MAPRE3, ZFHX3, PIK3IP1, NAIF1, MARVELD3, UBE2I, ITGA6, ZNF675, CHD4, GLB1

Down-regulated or lower (810):
AAGAB ABCA3 ABCB6 ABCD1 ABCG2 ACOX2 ACTR3B ADM ADORA1 AGAP6 AHI1 AHRR AK6 AKT2 ALKBH3 ALS2 AMN1 ANAPC13 ANGPTL4 ANKRD36C ANP32A ANTXR2 APLP1 APOE ARHGAP24
ARHGAP4 ARHGEF6 ARL2 ARL4C ARMC8 ARPC3 ARRB1 ARSK ARV1 ASPHD1 ATAD2B ATG10 ATOX1 ATP11C ATP5F1B ATP5ME ATP5MF ATP5MG ATP5MK ATP5PD ATP6V0E1 AVL9 AXL B3GNT7 BANK1
BASP1 BBIP1 BBS4 BCAS4 BCL2L10 BEND6 BFAR BFSP1 BIRC3 BIRC7 BLTP3B BMERB1 BMP5 BMP7 BOLA2-SMG1P6 BTAF1 BTBD1 BTN2A1 BTNL9 C10orf88 C1orf216 C1orf52 C1QTNF1 CA8 CABYR
CACNA1H CALCOCO2 CALU CAPNS1 CAPRIN2 CARD19 CARD8 CARS1 CASD1 CBX1 CCDC106 CCDC14 CCDC24 CCDC40 CCDC88A CCN5 CCNJ CCNL1 CCNL2 CCNP CCZ1B CD47 CD63 CD70 CD99L2
CDC40 CDCA2 CDK5RAP3 CDV3 CEP135 CEP170 CEP20 CEP43 CEP57L1 CEP70 CEP83 CES1 CFL2 CFLAR CHCHD2 CHD6 CHDH CHI3L2 CHPT1 CHSY1 CHUK CIB1 CIMAP1D CLK4 CLTA
CMTM3 CNDP2 CNPY2 COA4 COL11A1 COL18A1 COL26A1 COL9A3 COLEC11 COMMD10 COMMD3 COPS2 COPS8 COPZ1 COQ10B COX11 COX17 COX6B1 COX7A2 COX7B COX7C CPNE8 CRABP2 CRACR2B CRAT
CREBZF CRIP2 CSF1 CSPG4 CSRNP2 CTBS CTR9 CUEDC1 CUL1 CUTC CWC15 CYB5A CYB5B CYB5R2 CYB5R4 CYP20A1 CYSTM1 CZIB DBF4 DBI DCTN5 DDIT3 DDX1 DENND5A DENND5B
DEPTOR DHX32 DIABLO DKK1 DKK3 DLL3 DMPK DMTF1 DMXL2 DNAJB6 DNAJC8 DOCK7 DPY19L1 DPY19L2 DPY19L3 DRD2 DUS4L-BCAP29 DYNC2I1 DYNLL1 DYNLT2B DYRK1B DZIP3 ECD ECE1 ECH1
EEF1A1 EEF1B2 EEPD1 EFCAB8 EFHD1 EID2 EID3 EIF3K EIF3M EIF4G2 ELANE ELL2 ELOC ELOVL2 EML1 EML4 EMP3 ENTPD4 EOLA2 EPB41L2 EPB41L5 EPDR1 ERLIN1 ERMARD ERRFI1
ERV3-1 ETF1 ETV5 EVA1B F8 FAAP100 FADS2 FAM133B FAM156A FAM216A FAM219B FAM228B FAM50A FAM89B FBL FBLL1 FBXO15 FBXO17 FBXO2 FBXO22 FBXO27 FBXO6 FERMT2 FGF13 FGFR1OP2
FHL2 FKBP10 FMNL3 FOXRED1 FSD1L FYCO1 FZD4 GALNT1 GALNT11 GATA5 GBA2 GDE1 GDF15 GDI1 GEN1 GGT5 GLIPR1 GNE GNG11 GNL3 GOLGA8A GOLGA8B GPIHBP1 GRB10 GRHPR
GSN GSPT2 GSTK1 GSTM3 GTF2H2C_2 GTF2H5 GTF3C6 GULP1 GYG1 HACD1 HACD3 HDDC2 HECTD2 HENMT1 HILPDA HINT1 HINT2 HMG20A HMGB3 HNRNPF HOXB2 HOXB3 HOXB5 HOXB6 HOXB8
HOXB9 HOXC10 HOXC4 HOXC6 HOXC8 HOXC9 HSBP1L1 HSD17B14 HSD17B4 HSF2 HSPB1 HUS1 HYLS1 IAH1 ICA1L ICAM1 ICAM4 ICE2 IDH2 IDS IFITM1 IFITM2 IFITM3 IFT25 IGF2BP1
IGFBP2 IKBIP IL13RA1 IL17RB IMPA1 INPP5F INTS13 INTS6L IPO7 IRAK2 ITGBL1 ITPR1 ITPRIP JAM3 KAT2B KCTD14 KCTD6 KIF20B KIF21A KLHL4 KNTC1 KPNA5 KRR1 KRT18 KRT8
LANCL2 LARP6 LARP7 LCORL LGALS1 LIPG LMBR1 LOXL2 LPIN1 LPIN2 LRRC27 LRRC28 LSM8 LTB LUC7L3 LXN LYRM1 MACF1 MAP1B MAP3K10 MAP3K20 MAP3K7 MAPDA MAPK6 MAT2A
MC1R MCTP1 MCTS1 MDK MEA1 MED29 MEF2A MERTK METTL5 MFF MFGE8 MICAL1 MICB MIEN1 MMD MMP24 MOCS2 MOSPD1 MPHOSPH9 MRC2 MRGBP MRPL20 MRPL23 MRPL32 MRPL35
MRPL41 MRPL42 MRPL46 MRPS15 MRPS16 MRPS5 MSRB3 MTFR1L MTO1 MUS81 MUSK MVP MXRA8 MYADM MYBL1 MYEF2 MYH15 MYL12A MYO5A MYPN MYSM1 NACA NACC2 NAP1L4 NARS1
NASP NBPF8 NCOA3 NDUFA1 NDUFA12 NDUFAB1 NDUFB6 NDUFC1 NDUFS1 NDUFS5 NECAP2 NEK6 NEK9 NEMP1 NES NEU3 NEU4 NGEF NGRN NIPSNAP2 NKTR NME3 NME4 NME5 NOP10
NPHP3 NPIPB7 NPR2 NRSN2 NSMCE4A NT5C NTSR1 NUDT2 NUDT6 NUP37 NUP98 OAZ2 OCLN ODF2L OGT OSMR OSTM1 OTUD3 PABIR2 PABPC1L PADI2 PAF1 PAM16 PARG PARP6
PBLD PBX3 PCDHB11 PCGF3 PDCD5 PDE6B PDE6D PDGFB PDZD11 PDZD4 PF4V1 PFDN5 PFKFB4 PHAX PHF10 PHLDA1 PIGX PIK3R3 PIM2 PLAU PLCH2 PLCXD1 PLEKHH2 PLSCR2 PNISR
PNMA2 POLR2G POLR2H POLR2I POMGNT1 PON2 POPDC3 PPIA PPIH PPP1R14A PPP1R8 PRAME PRDX3 PRDX5 PRELID3B PRG2 PRKAG2 PRKD2 PRPS1L1 PRR13 PSMA4 PSMC4 PSPH PSTK PTGR3
PTP4A2 PTPDC1 PTPRH PTPRJ PTRH2 PWP1 QPRT QTGAL RAB24 RAB26 RAB31 RAP1B RASL10B RASL11A RASSF3 RASSF4 RASSF8 RBBP8 RBFA RBIS RBM24 RBM3 RBM39 REEP5 RESF1
REXO2 RGS17 RGS20 RHEB RHPN2 RIC8A RIGI RNASEH1 RNF130 RNF14 RNF144A RNF146 RNF181 ROBO1 RP9 RPAIN RPL39L RPS10-NUDT3 RPS27L RPSA2 RRAGB RRN3 RSRC2 RSRP1 RWDD1
RWDD4 RXYLT1 S100A3 S100A4 S100A6 S100PBP SATB2 SAXO6 SCN8A SDC2 SDHB SDK1 SEC14L1 SECISBP2L SELENOS SEMA4B SENP1 SEPTIN7 SERF1B SERPINB1 SERPINE1 SF3B6 SFTPA2 SFXN4 SH2B3
SH3BP2 SH3KBP1 SHC1 SHH SHLD2 SIGIRR SIRAL1 SIRT2 SIRT3 SKIC8 SLC16A3 SLC25A20 SLC25A37 SLC25A43 SLC29A1 SLC35B2 SLC38A1 SLC4A2 SLC9A7 SLFN13 SLPI SLTM SMAD3 SMARCD3 SMC6
SMIM3 SNAPC5 SNF8 SNRPN SNUPN SNX14 SNX3 SOAT2 SOCS6 SORBS1 SPDL1 SPIN3 SPPL2A SPRING1 SPRY1 SQOR SREK1 SS18 SSBP1 SSR4 STAMBPL1 STARD3NL STAT3 STIM1 STK25
STK26 STK40 STMN3 STN1 STOM STX1A STX2 SUGP2 SUN3 SUPT5H SUSD5 SYNM SYTL2 TAF9 TARS3 TBC1D2B TBC1D8 TBCA TBCB TBCEL TCEAL1 TCEAL4 TEFM TFF3 TFPT
TGM2 THOC2 THOC7 THSD4 THSD7A TIMM17A TIMM21 TIMM50 TLCD5 TM4SF1 TM4SF18 TMBIM4 TMED3 TMED4 TMEM126B TMEM138 TMEM179 TMEM216 TMEM26 TMPRSS2 TNNI3 TNS2 TOMM5 TOPBP1 TOX3
TP53I11 TP53I3 TPM1 TPM2 TPST1 TRA2A TRAK2 TRIB2 TRIM5 TRIM52 TRIM6-TRIM34 TRIM68 TRMT112 TRPS1 TRPT1 TSLIG1 TSPAN4 TTC12 TTC14 TTLL7 TUBE1 TXLNA TXNDC9 TYW5 UACA
UBA2 UBA3 UBE2D4 UBXN2B UGDH UGGT1 ULK3 UNC13B UQCC6 UQCRB UQCRFS1 UQCRH UROS USP12 UTP18 VAMP5 VBP1 VCL VEZT VMA21 VMP1 VPS35L WASHC2C WDR12 WDR27
WDR35 WDR45B WDR73 WSB1 WTAP WWC2 WWTR1 XKR7 XTBD1 YWHAQ ZBED5 ZCWPW1 ZDHHC17 ZDHHC6 ZFP30 ZFP36 ZNF117 ZNF146 ZNF181 ZNF195 ZNF229 ZNF233 ZNF239 ZNF260 ZNF267
ZNF32 ZNF347 ZNF354A ZNF365 ZNF383 ZNF43 ZNF461 ZNF485 ZNF487 ZNF493 ZNF514 ZNF518B ZNF521 ZNF546 ZNF558 ZNF566 ZNF567 ZNF569 ZNF605 ZNF621 ZNF625 ZNF682 ZNF692 ZNF75D ZNF76
ZNF780A ZNF780B ZNF875 ZNF90 ZNG1B ZPR1 ZSCAN12 ZSCAN30 ZSWIM5 ZUP1

Study: GSE202434, GSE202438
